# 4EGI-1_A-172

Organism: Homo sapiens
Source: Harmonizome dataset Tahoe Therapeutics Tahoe 100M Perturbation Atlas
Set type: drug perturbation
Association: gene-drug perturbation associations by differential expression of gene following drug perturbation
Measurement: gene expression by RNA-seq

4EGI-1 perturbation in A-172 cell line (Tahoe Therapeutics)

Increased expression (100):
PALM2AKAP2, DCBLD2, AHNAK2, IGFN1, KCNMA1, NAV2, HDAC9, B2M, ITGA3, PBX3, EEF2, PPFIBP1, CD44, HIVEP2, APP, AUTS2, RHOBTB3, RND3, SQSTM1, DOCK5, MDM2, FBXL7, CTSB, GLIS3, JMJD1C,
SMYD3, OPTN, ITGA2, TFPI, ERBIN, MMP12, AKAP9, HSP90B1, SFTPA2, DSG2, IL1RAPL1, SLC39A11, GPC6, BCL2L1, LAMC1, RABGAP1L, GFPT2, NPC1, RASSF8, ANXA5, CDH13, FTH1, CAPN2, PRKCE, TM4SF19,
EIF1, HERC4, RPS3, ITPR3, ANO6, LNPEP, SPTBN1, TM4SF1, AKT3, PTPN12, VPS13C, DOCK9, CAMSAP2, PRKAG2, CLIP2, RPS2, MMAB, PCM1, BPTF, STC1, RASA2, SMAD3, FMNL2, LIMS1, SMG1,
TBC1D5, PABPC1, ANKRD11, BACE2, MCTP1, NR3C1, IGF2BP2, NLGN4Y, MT2A, AXL, BNIP3L, LPP, CENPF, CSTB, DSPP, FNIP1, ANKRD36, ATP2B4, BCAR3, ZEB1, DNMBP, MYH9, IMMP2L, ASH1L, RICTOR

Decreased expression (100):
IGFBP3, ADAMTS6, COL5A1, HSPA5, TMSB10, CACNA2D3, COL8A1, LOX, DLG1, SERPINE1, AKAP12, FN1, ZC3HAV1, ABI3BP, VIM, SPARC, GAPDH, AHNAK, SUCNR1, PRSS23, NAV1, SAMD9, MAP1B, LMNA, TRIO,
KCNQ5, IFIT2, DCLK2, CANX, ERRFI1, MARCKS, MX2, COL1A2, FBN1, SLC8A1, SLC38A1, PLOD2, RIGI, PDE4D, TAGLN2, DIRAS3, RSAD2, POTEF, IFIT3, SLC5A3, FLNB, RRBP1, HSP90AA1, NUCKS1, HIVEP3,
CDC42EP3, SH3KBP1, PKM, COL5A2, PGK1, LRRC17, LDHA, TENM3, COL3A1, S100A10, RBMS3, TEAD1, FSTL1, LDLRAD4, UBC, CUX1, DKK1, TENT5A, HLA-C, P4HA2, HNRNPA2B1, TPM1, RUNX1, NAP1L1, SPAG9,
SCD, DDR2, WARS1, RPS6KC1, IL7R, LOXL2, LOC112694756, CALM1, MRPS6, SP3, MAP4K4, IFI16, MEIS2, CKAP4, GARS1, ACTN4, PSD3, DDX60, SYTL3, UAP1, ADARB1, HLA-B, PTMA, PLAT, COL1A1
